# Simvastatin-15 mg/kg in Corn Oil-Rat-Liver-5d

Organism: Rattus norvegicus
Source: Enrichr library DrugMatrix
Set type: genes differentially expressed in rat or human cells and tissues after a compound
Resource: https://ntp.niehs.nih.gov/drugmatrix/

Up-regulated or higher (291):
Aanat, Abtb2, Acaa2, Acsl4, Acss2, Adam10, Adi1, Adora1, Adra1b, Adra1d, Adra2b, Adtrp, Aifm1, Ak3, Akap4, Akr1a1, Alb, Amfr, Anapc2, Anapc5, Ankrd54, Ap2b1, Ap2m1, Apcs, Apoa1,
Apoc1, Apoe, Arf5, Arhgap8, Arhgef7, Asic3, Atp5f1a, Atp5f1c, Atp5mc2, Atp5pb, Atp5po, Atp7b, B3gnt7, Bacc1, Banf1, Bckdhb, Bsg, C1qbp, C3, C8b, Calm2, Capn9, Cavin3, Ccng1, Ccr5,
Cd63, Cdc42, Cdc45, Cdkn1a, Cdo1, Ces1c, Cfi, Chrna1, Cops2, Cops9, Cpb2, Cstb, Ctsl, Cyb5a, Cyp1a1, Cyp1a2, Cyp2c22, Cyp2e1, Cyp51, Dao, Dhtkd1, Uox, Dpys, Dus1l, Ebp,
Echs1, Eef1b2, Emc3, Ephx1, Ethe1, F10, Fabp1, Fahd2a, Fbp1, Fetub, Fh, Fkbp1a, Foxa3, Foxn3, Fth1, G0s2, Gamt, Gatad2b, Gc, Gdf15, Gdi2, Gfra3, Ghdc, Gng13, Gnmt,
Gpha2, Gpr176, Grem1, Grhpr, Grm7, Gsta2, Gstm1, Hal, Hgs, Hmgn1, Hnrnpk, Hrg, Hsbp1, Hspb3, Hspe1, Ibsp, Id3, Idi1, Isca2, Isg20l1, Itih3, Ivd, Kat2b, Katnbl1, Kcna2,
Khk, Pnp, Kmt2b, Kynu, Lad1, Lage3, Lamp2, Lcat, Leng9, Lsr, Luc7l2, Map2k5, Mapk14, Marf1, Mat1a, Mbd3, Mbl1, Mgat1, Mgst1, Micu2, Mif, Mrfap1, Mrnip, Mrpl17, Mrps16,
Mrps24, Mrps5, Mst1, Mvk, Myd88, Myo9a, Naxe, Ncoa3, Ndufa5, Ndufb7, Ndufv2, Ninj1, Nipsnap1, Nme2, Nme3, Npm1, Nradd, Nrep, Nsa2, Ntaq1, Nudt4, Olr1, Or7a38e, Osgin1, Otc,
P2rx2, Pabir1, Park7, Pbld1, Pdlim1, Peli1, Pemt, Perp, Pfkfb1, Pgap6, Pgrmc1, Pigu, Plau, Pon1, Ppm1f, Ppp2r1b, Prdx1, Prdx4, Prelid1, Prkd3, Prpsap2, Psma4, Psmb2, Psmb3, Psmc1,
Psmc4, Psmd9, Psme1, Psme2, Psme3ip1, Ptgis, Ptgr1, Ptpn7, Pttg1ip, Puf60, Pxmp2, Pyroxd2, Rai14, Rbm25l1, Rbms3, Rdh11, Retsat, Rnase4, Rnd2, Rpl10, Rpl10a, Rpl18, Rpl32, Rpl39, Rpl6,
Rps10, Rps11, Rps15, Rps19, Rps20, Rps6, Rps8, Rrad, Rrp7a, S100b, Sc5d, Scaf11, Sdc2, Selenbp1, Selp, Sephs2, Serpina3m, Serpina3n, Serpind1, Shmt2, Slc17a5, Slc7a12, Slc7a7, Slc7a9, Slurp1,
Smad5, Snw1, Sod1, Sparc, Spcs3, Spon2, Spp2, Srd5a1, Stmn1, Stmp1, Stx1b, Sub1, Sult1b1, SULT1C1, Sult1e1, Syt11, Tacr1, Taldo1, Tbca, Tceal9, Tln2, Tnfrsf11b, Tpt1, Tram1, Trap1,
Trnt1, Tst, Ttn, Ugt2b15, Upb1, Vkorc1, Vom2r40, Vps33b, Vps51, Vtn, Wbp1l, Xirp1, Ywhag, Zfp36l1, Zfp787, Zp3

Down-regulated or lower (309):
A2m, Abcb11, Abcb6, Abi1, Acadm, Acads, Acadvl, Acly, Acox1, Acsl1, Adamts1, Adh1c, Adipor2, Adora3, Auh, Ahcy, Akr1c14, Alad, Alas2, Aldh16a1, Aldh3a2, Ang, Ankrd13c, Anp32e, Apoa5,
Apoo, Arap1, Arhgef19, As3mt, Tat, Atp1b1, Atp5mc3, Atp6v0b, Baat, Babam2, Btg2, C10h5orf15, C18h18orf32, C1qa, C1qb, C1qc, C2, C4bpa, C4bpb, C5l1, Cbs, Ccl6, Ccs, Cd14, Cd302,
Cd74, Cdc50a, Cdh17, Ces1e, CES5, Chchd3, Chkb, Cib2, Clk4, Clta, Cmbl, Cmpk1, Cnppd1, Cops4, Cox5a, Cox7b, Cpa1, Cpq, Cpt2, Creg1, Crem, Csad, Csde1, Csrp1, Cth,
Ctsh, Cul3, Cxcl1, Cxcl12, Cyp2a2, Cyp2c11, Cyp2c6, Cyp3a18, Cyp3a23-3a1, Cyp7a1, Dctn5, Depp1, Dgat2, Dhrs3, Diaph1, Ece1, Echdc2, Ehhadh, Ei24, Eif2s2, Eif5, Ephx2, Erlin1, Etfb, Exosc4,
F5, Fabp7, Fads1, Fasn, Fbxo7, Fcna, Fmo3, Fmo5, Ftcd, G3bp2, G6pc1, Gadd45a, Gars1, Gbe1, Gck, Glod5, Glul, Gmfg, Gnpnat1, Grpel1, Gsr, Gstt3, Gucy1b2, Gys2, H1f0,
Hacd2, Hadh, Hadhb, Hao2, Hbp1, Hectd1, Hhex, Hmga2, Hnrnpm, Hp, Hprt1, Hsd17b6, Hspa5, Hspa8, Hspb8, Htra1, Id2, Ier2, Ifrd1, Inmt, Insig2, Irf2bpl, Itih4, Itpa, Lamp1,
Ldha, Ldhal1, Lhpp, LOC100910973, LOC120101643, LOC302085, Ltap1, Lypla1, Lyz2, Macrod1, Maob, Marchf6, Mdh2, Mfsd2a, Mogs, Mrpl15, Mrpl16, Mrpl28, Mrps23, Mrps7, Msrb1, Mtarc1, Myh9, Napa, Naxd,
Ndufb5, Nit2, Nlgn2, Nptxr, Nr0b2, Nr1h3, Nr1h4, Nr1i2, Nrbp2, Nsdhl, Nupr1, Oaf, Oas1k, Orm1, Ostf1, Pah, Pck1, Pdcd6ip, Pdia3, Pdia4, Pecr, Pfdn5, Pgk1, Pgrmc2, Phb2,
Phlda3, Pigr, Pitpnb, Pklr, Plaat3, Plac8, Pld2, Plk2, Plpp3, Pmpca, Pop5, Popdc2, Ppa1, Ppp1cb, Prg2, Prodh2, Prph, Psmb4, Psmb7, Psmd3, Psmg1, Pts, Pxmp4, Qprt, Rack1,
Rad23b, Rarres2, Rbis, Rbp1, Rcbtb2, Rdh16, Retreg1, RGD1564906, RGD1565157, Rpl12, Rpl35a, Rps17, RT1-Da, S100a9, Samm50, Sar1b, Sdf2l1, Sdhb, Sdhd, Sds, Sec22b, Sec23b, Secisbp2l, Selenof, Selenop,
Serf2, Serp1, Serpina10, Serpina11, Serpina3c, Slc19a2, Slc22a1, Slc22a18, Slc22a7, Slc25a10, Slc25a25, Slc37a4, Slc38a2, Slc6a13, Slco2b1, Son, Srsf5, Stac3, Stat2, Sult1a1, Sult2a1, Swi5, Tars1, Tcp1, Tfrc,
Tgoln2, Timm10, Timm8a1, Tm4sf4, Tmed7, Tmed9, Tmem14c, Tmem150a, Tmem176a, Tmem205, Tmem256, Tmem50a, Tmem97, Trappc13, Tsku, Tspan12, Tyrobp, Uba2, Ubl3, Ugp2, UGT1A6, Uqcrh, Urod, Uso1, Usp18,
Usp3, Uxt, Vdac2, Vegfa, Vmp1, Wfdc2, Zc3h15-ps3, Zfp354a, Zfp36
